BRD-A45498368_WYE-125132_HME1_24_h_0.04_um
Homo sapiens, Harmonizome dataset LINCS L1000 CMAP Signatures of Differentially Expressed Genes for Small Molecules

Set type: small molecule perturbation
Association: gene-small molecule associations by differential expression of gene following small molecule perturbation
Measurement: gene expression by L1000 assay

Increased expression (66):
- TGFB2 (transforming growth factor beta 2)
- IFI6 (interferon alpha inducible protein 6)
- PCK1 (phosphoenolpyruvate carboxykinase 1)
- CCN2 (cellular communication network factor 2)
- LIMS1 (LIM zinc finger domain containing 1)
- MME (membrane metalloendopeptidase)
- NOTCH1 (notch receptor 1)
- RELB (RELB proto-oncogene, NF-kB subunit)
- DUSP4 (dual specificity phosphatase 4)
- SOX4 (SRY-box transcription factor 4)
- DEPTOR (DEP domain containing MTOR interacting protein)
- F2RL1 (F2R like trypsin receptor 1)
- LAMC2 (laminin subunit gamma 2)
- DNAJB2 (DnaJ heat shock protein family (Hsp40) member B2)
- ALCAM (activated leukocyte cell adhesion molecule)
- MICAL2 (microtubule associated monooxygenase, calponin and LIM domain containing 2)
- EIF3E (eukaryotic translation initiation factor 3 subunit E)
- MAFF (MAF bZIP transcription factor F)
- IGF2BP2 (insulin like growth factor 2 mRNA binding protein 2)
- AMIGO2 (adhesion molecule with Ig like domain 2)
- SPP1 (secreted phosphoprotein 1)
- ABCA1 (ATP binding cassette subfamily A member 1)
- LAMA3 (laminin subunit alpha 3)
- SQSTM1 (sequestosome 1)
- 1060P11.3
- CEMIP (cell migration inducing hyaluronidase 1)
- EFNB2 (ephrin B2)
- SPATA20 (spermatogenesis associated 20)
- DDX3Y (DEAD-box helicase 3 Y-linked)
- CD9 (CD9 molecule)
- EIF1AY (eukaryotic translation initiation factor 1A Y-linked)
- CXCL5 (C-X-C motif chemokine ligand 5)
- SNHG32 (small nucleolar RNA host gene 32)
- FZD6 (frizzled class receptor 6)
- SFRP4 (secreted frizzled related protein 4)
- GRN (granulin precursor)
- ZSCAN18 (zinc finger and SCAN domain containing 18)
- ATP2B1 (ATPase plasma membrane Ca2+ transporting 1)
- KLF2 (KLF transcription factor 2)
- PLA2G2A (phospholipase A2 group IIA)
- SOD2 (superoxide dismutase 2)
- IFITM1 (interferon induced transmembrane protein 1)
- MFAP5 (microfibril associated protein 5)
- AHNAK (AHNAK nucleoprotein)
- GATA2 (GATA binding protein 2)
- KRT81 (keratin 81)
- RPL22 (ribosomal protein L22)
- PLCB4 (phospholipase C beta 4)
- NBR1 (NBR1 autophagy cargo receptor)
- F13A1 (coagulation factor XIII A chain)
- SULT1C2 (sulfotransferase family 1C member 2)
- CTSK (cathepsin K)
- CXCL8 (C-X-C motif chemokine ligand 8)
- VNN1 (vanin 1)
- CD55 (CD55 molecule (Cromer blood group))
- ACKR3 (atypical chemokine receptor 3)
- LGR5 (leucine rich repeat containing G protein-coupled receptor 5)
- TWIST1 (twist family bHLH transcription factor 1)
- COQ8A (coenzyme Q8A)
- EGFR (epidermal growth factor receptor)
- IL1B (interleukin 1 beta)
- CLIC5 (CLIC family member 5)
- PLAU (plasminogen activator, urokinase)
- EPHB2 (EPH receptor B2)
- CXCL3 (C-X-C motif chemokine ligand 3)
- HIVEP2 (HIVEP zinc finger 2)

Decreased expression (51):
AQP3, AURKA, BIRC5, CCNA2, CENPA, CENPE, CIT, CKS2, CRABP2, DBF4, DBI, DDIT4, DHCR24, DHCR7, EBP, EMP2, FDFT1, FOXM1, HMGCS1, ID1, IDI1, IGFBP5, IGL, INSIG1, ITGAE,
KIF20A, KPNA2, MGP, MKI67, MSMO1, NEBL, NPTX2, NUSAP1, PCNA, PLAAT4, PLK1, PPP1R3C, PRKCB, PSRC1, PTN, RACGAP1, RAD51C, RRM2, SCARB1, SCD, SKP2, STK17A, TNS1, TPX2, UBE2S,
YKT6
